Organism: Homo sapiens
Source: Harmonizome dataset Tahoe Therapeutics Tahoe 100M Perturbation Atlas
Set type: drug perturbation
Association: gene-drug perturbation associations by differential expression of gene following drug perturbation
Measurement: gene expression by RNA-seq

Increased expression (100):
VCL FAM13A RPS6 SOX9 TIMP3 LPIN1 HELZ TLE4 AKAP12 DTNA HSP90AA1 ACSL3 FNDC3B KMT2E MARCHF6 MED13 GBE1 WAC UBA6 MEF2A NPEPPS DHX9 MAP3K1 SQSTM1 LUC7L3
ZSWIM6 CCND1 DDIT4 CDC73 PTMA BIRC2 XPO1 OGA KIAA1217 DPH6 ANXA2 PPP2R5E NCKAP1 RAP1B PARD3 FHIP1A EPS8 PTPRD MBNL1 NCOR1 KMT2C GPBP1 SMARCC1 WDR43 HSPA8
MORF4L1 KDM3A ACTG1 NUP58 GPHN UBR5 ERBIN PPP2R2A PHIP SMURF2 MDM2 MLLT10 RYBP WDR45B NAMPT RAB1A SBNO1 SLMAP PEAK1 ENAH TXNL1 SF3B1 RPS2 SSBP2 KDM6A
PNISR RPL38 EIF3E FNDC3A OSBPL8 PIAS1 ZMYM2 ITPRID2 DHX15 NRIP1 PPP4R2 ATP2B1 RPS20 AFF4 MBOAT2 SBF2 LRRC58 CAMSAP2 TOP1 ANKRD17 FXR1 CSNK1G1 CAMKMT ANP32A MRTFA

Decreased expression (100):
NRG1, GAPDH, NALF1, CENPF, SYT1, CDH10, P4HB, IGF2, TOP2A, COL4A5, ZBTB20, MAP1B, CEMIP, RBMS3, PABPC1, VIM, COL1A1, PCBP2, NCAM2, PDE4D, PLEKHA5, DDX1, EXOC4, TMTC2, ASPM,
PACS1, MYCN, TMSB10, ANTXR1, SCN9A, HNRNPA1, GDF15, PRRC2C, FTH1, FN1, BCAT1, BPTF, FRMD4A, EIF4A1, BCAS3, RAB7A, NRP1, EPAS1, CALD1, SLC38A2, CALR, COL4A6, B3GALT1, MAML2, EEF1G,
AHNAK, CENPE, PLCB1, DCAF7, TXNRD1, ZNF638, LOC112694756, LDHA, STC1, NCOA7, B2M, N4BP2L2, CD55, ZFP36L1, KDM2A, PTPRK, PDZRN3, TCF7L2, MCL1, ZNF609, SRRM2, CSNK1D, MKI67, IGFBP4, KDM5B,
TOR1AIP2, HMGB2, HDLBP, NFIB, PHLDA1, DYNC1LI2, MMP2, LIMCH1, CACNA2D1, COL6A1, DDX18, CACNB2, TBCK, APPBP2, ZNF652, IFI16, MEF2D, ST6GALNAC3, SCARB1, SEC63, MARCKS, NEK1, POLR2A, RPS27A, RPTOR

Gene list: Cytarabine_CHP-212
Cytarabine perturbation in CHP-212 cell line (Tahoe Therapeutics)
